Gene list: CPC001 HCC515 24H-hemado-10.0
Species: Homo sapiens
Database: Enrichr library LINCS L1000 Chem Pert
Set type: genes differentially expressed after treatment with a drug or compound
Resource: https://clue.io/

Up-regulated or higher (81):
- LOC100508797
- LY75 (lymphocyte antigen 75)
- BICD2 (BICD cargo adaptor 2)
- ZKSCAN5 (zinc finger with KRAB and SCAN domains 5)
- PRKX (protein kinase cAMP-dependent X-linked catalytic subunit)
- H2BC8 (H2B clustered histone 8)
- VEGFA (vascular endothelial growth factor A)
- OSBPL7 (oxysterol binding protein like 7)
- JMJD7 (jumonji domain containing 7)
- IGFALS (insulin like growth factor binding protein acid labile subunit)
- ALG12 (ALG12 alpha-1,6-mannosyltransferase)
- HLA-DRA (major histocompatibility complex, class II, DR alpha)
- SYT1 (synaptotagmin 1)
- LGALS8 (galectin 8)
- LHFPL6 (LHFPL tetraspan subfamily member 6)
- KIF17 (kinesin family member 17)
- PCNA (proliferating cell nuclear antigen)
- OTOF (otoferlin)
- ATP8B2 (ATPase phospholipid transporting 8B2)
- TARBP1 (tRNA guanosine 2 -O-methyltransferase TARBP1)
- TXNRD1 (thioredoxin reductase 1)
- AGFG2 (ArfGAP with FG repeats 2)
- MAB21L1 (mab-21 like 1)
- NPRL3 (NPR3 like, GATOR1 complex subunit)
- NSDHL (NAD(P) dependent 3-beta-hydroxysteroid dehydrogenase NSDHL)
- COPS7B (COP9 signalosome subunit 7B)
- GCLC (glutamate-cysteine ligase catalytic subunit)
- PRNP (prion protein (Kanno blood group))
- PRPF18 (pre-mRNA processing factor 18)
- PAGR1 (PAXIP1 associated glutamate rich protein 1)
- ENPP1 (ectonucleotide pyrophosphatase/phosphodiesterase 1)
- IL16 (interleukin 16)
- DBP (D-box binding PAR bZIP transcription factor)
- TMEM230 (transmembrane protein 230)
- CLTB (clathrin light chain B)
- SPDL1 (spindle apparatus coiled-coil protein 1)
- IL6ST (interleukin 6 cytokine family signal transducer)
- RREB1 (ras responsive element binding protein 1)
- KAZN (kazrin, periplakin interacting protein)
- UCP3 (uncoupling protein 3)
- MCTP1 (multiple C2 and transmembrane domain containing 1)
- PMP22 (peripheral myelin protein 22)
- IER3 (immediate early response 3)
- KCNF1 (potassium voltage-gated channel modifier subfamily F member 1)
- TJAP1 (tight junction associated protein 1)
- PSMD10 (proteasome 26S subunit, non-ATPase 10)
- CAST (calpastatin)
- NPBWR2 (neuropeptides B and W receptor 2)
- INTS9 (integrator complex subunit 9)
- FSD1 (fibronectin type III and SPRY domain containing 1)
- NPHP4 (nephrocystin 4)
- CCND2 (cyclin D2)
- PPP2R5D (protein phosphatase 2 regulatory subunit B'delta)
- CEP76 (centrosomal protein 76)
- EPS8 (EGFR pathway substrate 8, signaling adaptor)
- EIF3A (eukaryotic translation initiation factor 3 subunit A)
- NPR2 (natriuretic peptide receptor 2)
- SYT11 (synaptotagmin 11)
- CCKBR (cholecystokinin B receptor)
- INO80B (INO80 complex subunit B)
- EXOSC4 (exosome component 4)
- KLHL9 (kelch like family member 9)
- YME1L1 (YME1 like 1 ATPase)
- DOCK9 (dedicator of cytokinesis 9)
- NPM1 (nucleophosmin 1)
- IGF2BP2 (insulin like growth factor 2 mRNA binding protein 2)
- CTSE (cathepsin E)
- CDC14B (cell division cycle 14B)
- REEP4 (receptor accessory protein 4)
- DNMT1 (DNA methyltransferase 1)
- COPS8 (COP9 signalosome subunit 8)
- ITPR1 (inositol 1,4,5-trisphosphate receptor type 1)
- ITGA4 (integrin subunit alpha 4)
- CHAC1 (ChaC glutathione specific gamma-glutamylcyclotransferase 1)
- SFRP1 (secreted frizzled related protein 1)
- CXCR4 (C-X-C motif chemokine receptor 4)
- GABPB1 (GA binding protein transcription factor subunit beta 1)
- PATJ (PATJ crumbs cell polarity complex component)
- SOX11 (SRY-box transcription factor 11)
- MRPL15 (mitochondrial ribosomal protein L15)
- MAP2K3 (mitogen-activated protein kinase kinase 3)

Down-regulated or lower (41):
GNG11 ITGB5 DHRS2 ATF4 BRAP PSMC6 AAK1 FAM120A DPT CBLB ASMT CYFIP1 NFX1 CASP1 ARL2BP AP1M2 CREBZF HPCAL4 NR0B1 CASP10 DPY19L4 ARHGAP35 EPB41L1 ACYP2 BABAM2
NOP14-AS1 REX1BD DEXI ICAM1 CREBBP EIF4B PUM2 GAS2 CLDN7 DNTTIP2 DNAJC4 ERBB3 HIRA DOCK6 TMED10 CIB2
